Set: AB-47-BS00_0.01uM
Species: Homo sapiens
Database: Harmonizome dataset NIBR DRUG-seq U2OS MoA Box Gene Expression Profiles
Description: Dose=0.01uM, Hydroxyurea, Ribonucleoside-Diphosphate Reductase Inhibitors;Antimetabolites;Nitric oxide donor targeting RRM1 (Novartis, 3657)
Link: https://pubchem.ncbi.nlm.nih.gov/compound/3657
Set type: drug perturbation
Association: gene-drug perturbation associations by differential expression of gene following drug perturbation
Measurement: gene expression by RNA-seq

Increased expression (22):
- LGALS1 (galectin 1)
- UBC (ubiquitin C)
- RPL35 (ribosomal protein L35)
- UXT (ubiquitously expressed prefoldin like chaperone)
- RPS5 (ribosomal protein S5)
- FAU (FAU ubiquitin like and ribosomal protein S30 fusion)
- NDUFB11 (NADH:ubiquinone oxidoreductase subunit B11)
- RPL15 (ribosomal protein L15)
- NME1 (NME/NM23 nucleoside diphosphate kinase 1)
- RPL5 (ribosomal protein L5)
- C12orf57 (chromosome 12 open reading frame 57)
- UPP1 (uridine phosphorylase 1)
- NDUFA11 (NADH:ubiquinone oxidoreductase subunit A11)
- EIF3K (eukaryotic translation initiation factor 3 subunit K)
- NENF (neudesin neurotrophic factor)
- NME1-NME2 (NME1-NME2 readthrough)
- RPL13A (ribosomal protein L13a)
- RPL10A (ribosomal protein L10a)
- RPL28 (ribosomal protein L28)
- NDUFB7 (NADH:ubiquinone oxidoreductase subunit B7)
- PITX1 (paired like homeodomain 1)
- PSMA7 (proteasome 20S subunit alpha 7)
